# BRD-K55414200

Organism: Homo sapiens
Source: Harmonizome dataset LINCS L1000 CMAP Chemical Perturbation Consensus Signatures
Set type: small molecule perturbation
Association: gene-small molecule associations by differential expression of gene following small molecule perturbation
Measurement: gene expression by L1000 assay

Increased expression (223):
MSL1, PODXL, LMO1, OBSL1, NMT1, RGP1, TACC3, EIF4H, PGRMC2, TWF2, WDR82, YLPM1, MFGE8, POFUT2, VAPA, METRN, FUS, LRAT, FKRP, GANAB, CKAP4, CDC42BPB, FOXE3, ADGRE1, RECQL4,
EDIL3, UBN1, ENAH, CHST1, TMEM47, RFC2, MSN, ZNF768, ARHGAP35, BRD1, CCDC85B, GLYR1, ROR1, SYMPK, ALCAM, HNRNPA2B1, ADAM12, ARIH1, ZXDC, OTUD4, KRTAP5-9, TTI1, EML2, VEZF1, LIN28A,
KLF10, KCTD7, ANKMY1, PNLIP, KLF11, CAPN1, CLPS, CPA1, ZNF667, PPP6R3, TPM2, UBP1, CNOT9, IBTK, PRSS1, EXT1, CROCCP3, TSPYL4, UBE2Z, PICALM, NCAPD2, RETREG3, CLASRP, HNRNPM, NRTN,
RALBP1, RNF111, ACTN1, ARPC1B, ACTR2, DUSP7, DAZAP1, C11orf68, PPP4R1, PDIA3, AKAP8L, R3HDM1, HTN1, YKT6, CPSF7, HNRNPD, PRRC2C, CCNI, FLNA, PTBP1, GABRB3, CAVIN1, POLDIP3, ANKH, MAP1B,
HIP1, PLAA, LIG1, SMAD4, IGHMBP2, SRRM2, HIRA, DTX3, PPID, SLC7A11, PKM, TCF12, SLC6A9, FBXO7, KLF3-AS1, ST3GAL1, MIR600HG, CLIP2, RAB11FIP5, PEA15, ZNF142, EMSY, NDFIP1, ARHGAP1, TBC1D1,
EHBP1L1, CDH2, G6PD, U2AF1, TAB2, HLX, REPIN1, SAC3D1, NAA50, PTPN12, ZNF282, INTS3, HMG20A, FKBP10, DRD3, DHX9, PCDHB3, POGK, MAP3K11, TM9SF2, TPM1, ESRRG, YES1, SMAD6, IMPACT,
IFT140, SMC3, CCL23, RHOA, CBS, TUG1, NELFB, DMPK, LRP1, SPAG16, CREBBP, GNB1, DAPK3, PAQR4, TRAPPC11, USP5, FSTL1, ETNK2, ATP5F1A, SREBF2, TATDN2, EN1, CDK2AP1, EHD1, IMMT,
ELF2, POU5F1P3, LMNA, SGSM3, TELO2, SOCS6, SOCS5, ZNF638, BCLAF1, MYH9, FBXW2, FOXM1, LRFN4, RAB1B, MAP3K4, PIP5K1C, SNRNP200, GPR176, FBXL18, DYRK1A, LINC01963, VCL, CNMD, LAMB1, HOXC13,
PCNP, SF3B2, NSD2, ATP2B4, STK11, BMP8A, FBXW11, TPR, PCDHB13, HCN2, CSDE1, HNRNPU, DVL1, CASKIN2, BICRAL, COTL1, SLC25A13, BEX3, ARHGEF10L, RAB3GAP1, ZNF197, USP7, CTRB2

Decreased expression (207):
RETREG1, TST, P2RX5, ISG20, CCNT1, HPGDS, FMO5, RAB4B, YIPF6, GK3, MYCN, FAIM2, CD72, RPIA, SCNM1, FCRL2, MUC2, CENPX, CEACAM5, PLD1, CIAO2B, TNFSF14, C3, SLC46A3, RPA2,
ZBTB44, HDC, HMGB3, SLC27A2, CRYL1, CD48, MIPEP, TCEAL1, PEX3, SGPP1, C1GALT1C1, SPDEF, CKS2, ZNF14, CYP2J2, MCTP2, LEPROT, MRPS15, ARK2N, ZMAT5, NIPSNAP3B, IFI27, ATOX1, YAF2, KIF5A,
IFI44L, DUSP14, SPINK5, CSNK2A2, RARRES1, HTR3A, SLC19A3, ST6GALNAC2, HTR1E, GTF3A, IL18R1, ARHGAP15, PTPRCAP, H2AC25, DENND1B, RAB40B, PVT1, ATP2B3, NDUFB7, RHOH, VILL, DDX39A, IGBP1, NDUFAF4, NDUFA7,
ATP2C2, TMPRSS11D, DHRS7B, PRPH, RADX, CDHR2, CNR2, MC5R, CEACAM3, CETN2, KIR3DL3, PIN4, CXCL14, IFIT5, WBP4, ACAP1, ZNF536, ZNF816, MTRF1, MREG, CRLF3, CHPT1, RNASET2, CAPN9, C19orf53,
TRH, GID8, SH3GL3, PSMB3, SERPINA3, SLC35D1, PAFAH1B3, TFF3, MED18, GABPB1, SSR4, IRF9, CRNN, BCL2L14, BTNL3, EMID1, SIVA1, CRYGB, ADAMDEC1, TDRD3, LILRB4, NDUFA8, TFDP2, CD19, VPS11,
HLA-DOB, PLAAT4, ENDOD1, MRPS22, KIR3DL1, MRPL22, SLC25A38, CAMLG, OXLD1, LGALS4, CTSH, KLK13, SPRING1, PLGRKT, HPSE2, MRPL34, HLA-DRA, BANK1, DCTPP1, COX5B, APIP, HCCS, CLTB, GFOD1, KLHL28,
SDF2, PIGH, MRPL48, SAT1, TSHB, MS4A1, ACSF2, HOPX, GPER1, CLCA1, MEP1B, MRPL16, GPR65, LINC01587, ENTPD6, EIF2B3, PKD1L1-AS1, ADRM1, RHCG, DCXR, UCHL3, RSRC1, ALK, LIN7B, HEY1,
PARD6A, CHRNA9, IFT88, ECH1, RPS14P3, MRPS31, SLC6A12, SCCPDH, OSBPL3, PHYH, IFI44, TMEM14A, FLAD1, XPO4, CD74, PI3, CYP11A1, ZG16, OAS1, CYP17A1, CCR8, MX1, SERPINB1, TIMM10, FUT3,
TAS2R1, SVEP1, SPINK4, SERGEF, BLK, GHITM, SEC61B
